Set: NG25_COLO 205
Species: Homo sapiens
Database: Harmonizome dataset Tahoe Therapeutics Tahoe 100M Perturbation Atlas
Description: NG25 perturbation in COLO 205 cell line (Tahoe Therapeutics)
Set type: drug perturbation
Association: gene-drug perturbation associations by differential expression of gene following drug perturbation
Measurement: gene expression by RNA-seq

Increased expression (100):
LMO7 SPTBN1 EXT1 B2M LCN2 SMAD3 MACC1 LRCH1 AKAP13 RNF213 TJP1 DNAJC15 MYO1E ASPH B4GALT5 INTS6 SIPA1L2 TMC5 TNFRSF21 TSC22D1 ETV6 VCL EFNB2 CTNNA1 C6orf132
PTBP3 ARHGAP26 MAP7 DSCAM CYP3A5 VMP1 AREG ERN1 STS LPP ITGA2 ZSWIM6 SHB FNDC3B ERBIN FAT1 SLC2A1 ELOF1 YWHAZ MYO5B NFE2L2 TXNIP HKDC1 LIMA1 TIPARP
LURAP1L RUNX1 STK24 CATSPERB CHST11 KLF5 HLA-B ANXA2 BAIAP2L1 FZR1 MSI2 MAP3K5 MAN1A1 RBM47 YAP1 IFI6 ST14 EPSTI1 HCN1 SEPTIN9 HIVEP2 DIAPH1 SOX9 KYNU IFNGR1
PRKCA PDZD8 SPAG9 DUSP10 ATP11A EREG ARIH1 FHL2 KLF6 MGAT5 CEMIP SIK3 PKM CLDN4 MCU OAS3 DIP2B CTNND1 NCKAP5 TCF7L2 SP100 MX1 RAD51B CTNNB1 MED13

Decreased expression (100):
- HSP90AA1 (heat shock protein 90 alpha family class A member 1)
- HSPH1 (heat shock protein family H (Hsp110) member 1)
- FTL (ferritin light chain)
- HSP90AB1 (heat shock protein 90 alpha family class B member 1)
- TPT1 (tumor protein, translationally-controlled 1)
- ZMYND8 (zinc finger MYND-type containing 8)
- NDRG1 (N-myc downstream regulated 1)
- HSPD1 (heat shock protein family D (Hsp60) member 1)
- NPSR1 (neuropeptide S receptor 1)
- RPL9 (ribosomal protein L9)
- PDE4D (phosphodiesterase 4D)
- RPS12 (ribosomal protein S12)
- ABHD2 (abhydrolase domain containing 2, acylglycerol lipase)
- THOC2 (THO complex subunit 2)
- LYZ (lysozyme)
- IGFBP3 (insulin like growth factor binding protein 3)
- SERINC5 (serine incorporator 5)
- EGLN3 (egl-9 family hypoxia inducible factor 3)
- PAN3 (poly(A) specific ribonuclease subunit PAN3)
- WSB1 (WD repeat and SOCS box containing 1)
- RPS3 (ribosomal protein S3)
- ZKSCAN1 (zinc finger with KRAB and SCAN domains 1)
- AKR1C2 (aldo-keto reductase family 1 member C2)
- CANX (calnexin)
- NKD1 (NKD inhibitor of Wnt signaling pathway 1)
- HSPA5 (heat shock protein family A (Hsp70) member 5)
- OGA (O-GlcNAcase)
- BTBD9 (BTB domain containing 9)
- AKAP9 (A-kinase anchoring protein 9)
- ST13 (ST13 Hsp70 interacting protein)
- PTGR1 (prostaglandin reductase 1)
- RBM26 (RNA binding motif protein 26)
- RNF43 (ring finger protein 43)
- MBNL2 (muscleblind like splicing regulator 2)
- TAX1BP1 (Tax1 binding protein 1)
- PTPN14 (protein tyrosine phosphatase non-receptor type 14)
- PATJ (PATJ crumbs cell polarity complex component)
- RPL34 (ribosomal protein L34)
- RPL37A (ribosomal protein L37a)
- SUGT1 (SGT1 assembly cochaperone of MIS12 kinetochore complex)
- RPL26 (ribosomal protein L26)
- RPS6 (ribosomal protein S6)
- TOMM20 (translocase of outer mitochondrial membrane 20)
- FXR1 (FMR1 autosomal homolog 1)
- ANKHD1 (ankyrin repeat and KH domain containing 1)
- RPL35A (ribosomal protein L35a)
- TAS2R14 (taste 2 receptor member 14)
- H1-0 (H1.0 linker histone)
- TPR (translocated promoter region, nuclear basket protein)
- CTDSPL (CTD small phosphatase like)
- TBC1D22A (TBC1 domain family member 22A)
- TAF15 (TATA-box binding protein associated factor 15)
- UBR2 (ubiquitin protein ligase E3 component n-recognin 2)
- AKR1C3 (aldo-keto reductase family 1 member C3)
- CHD6 (chromodomain helicase DNA binding protein 6)
- RACK1 (receptor for activated C kinase 1)
- PCK1 (phosphoenolpyruvate carboxykinase 1)
- HSPE1 (heat shock protein family E (Hsp10) member 1)
- PNISR (PNN interacting serine and arginine rich protein)
- CBFA2T2 (CBFA2/RUNX1 partner transcriptional co-repressor 2)
- TNRC6B (trinucleotide repeat containing adaptor 6B)
- MUC20 (mucin 20, cell surface associated)
- DYNC2I1 (dynein 2 intermediate chain 1)
- UBAC2 (UBA domain containing 2)
- GBP2 (guanylate binding protein 2)
- SBF2 (SET binding factor 2)
- RPL13A (ribosomal protein L13a)
- SYNE2 (spectrin repeat containing nuclear envelope protein 2)
- PTMA (prothymosin alpha)
- CSTPP1 (centriolar satellite-associated tubulin polyglutamylase complex regulator 1)
- PTEN (phosphatase and tensin homolog)
- DNAJA1 (DnaJ heat shock protein family (Hsp40) member A1)
- SAMD4A (sterile alpha motif domain containing 4A)
- SEMA3C (semaphorin 3C)
- PLOD2 (procollagen-lysine,2-oxoglutarate 5-dioxygenase 2)
- ZMYM2 (zinc finger MYM-type containing 2)
- ZDHHC20 (zDHHC palmitoyltransferase 20)
- ATP5F1B (ATP synthase F1 subunit beta)
- IGF1R (insulin like growth factor 1 receptor)
- LASP1 (LIM and SH3 protein 1)
- GOLGB1 (golgin B1)
- SECISBP2L (SECIS binding protein 2 like)
- MBOAT2 (membrane bound glycerophospholipid O-acyltransferase 2)
- RPS29 (ribosomal protein S29)
- RPL23 (ribosomal protein L23)
- ZBTB44 (zinc finger and BTB domain containing 44)
- GBE1 (1,4-alpha-glucan branching enzyme 1)
- TAOK3 (TAO kinase 3)
- SLC5A3 (solute carrier family 5 member 3)
- RPS27 (ribosomal protein S27)
- DHRS3 (dehydrogenase/reductase 3)
- MAML2 (mastermind like transcriptional coactivator 2)
- CIRSR (corepressor of RBPJ and splicing regulator)
- TMEM87A (transmembrane protein 87A)
- CTSD (cathepsin D)
- USP47 (ubiquitin specific peptidase 47)
- ACTG1 (actin gamma 1)
- RBPJ (recombination signal binding protein for immunoglobulin kappa J region)
- RPS25 (ribosomal protein S25)
- HBS1L (HBS1 like translational GTPase)
